Organism: Homo sapiens
Source: Enrichr library LINCS L1000 Chem Pert
Set type: genes differentially expressed after treatment with a drug or compound
Resource: https://clue.io/

Up-regulated or higher (67):
- SOX9 (SRY-box transcription factor 9)
- APMAP (adipocyte plasma membrane associated protein)
- NCAM1 (neural cell adhesion molecule 1)
- DDX17 (DEAD-box helicase 17)
- FAM107A (family with sequence similarity 107 member A)
- FXYD6 (FXYD domain containing ion transport regulator 6)
- QPRT (quinolinate phosphoribosyltransferase)
- PNMA2 (PNMA family member 2)
- INAVA (innate immunity activator)
- LSM5 (LSM5 homolog, U6 small nuclear RNA and mRNA degradation associated)
- MAB21L2 (mab-21 like 2)
- SLC39A8 (solute carrier family 39 member 8)
- BHLHE40 (basic helix-loop-helix family member e40)
- TPST2 (tyrosylprotein sulfotransferase 2)
- HMGCS1 (3-hydroxy-3-methylglutaryl-CoA synthase 1)
- RFTN1 (raftlin, lipid raft linker 1)
- LMO3 (LIM domain only 3)
- TRIM14 (tripartite motif containing 14)
- CTSV (cathepsin V)
- MSMO1 (methylsterol monooxygenase 1)
- TXN (thioredoxin)
- TSPAN8 (tetraspanin 8)
- CANX (calnexin)
- TENT5A (terminal nucleotidyltransferase 5A)
- DCLK1 (doublecortin like kinase 1)
- TNIP1 (TNFAIP3 interacting protein 1)
- DBI (diazepam binding inhibitor, acyl-CoA binding protein)
- HDAC6 (histone deacetylase 6)
- ABAT (4-aminobutyrate aminotransferase)
- GSTM3 (glutathione S-transferase mu 3)
- LAPTM4B (lysosomal protein transmembrane 4 beta)
- REEP1 (receptor accessory protein 1)
- XIST (X inactive specific transcript)
- FADS1 (fatty acid desaturase 1)
- ANXA6 (annexin A6)
- FNBP1 (formin binding protein 1)
- ENC1 (ectodermal-neural cortex 1)
- TES (testin LIM domain protein)
- ABCC5 (ATP binding cassette subfamily C member 5)
- TFRC (transferrin receptor)
- CAV1 (caveolin 1)
- GCH1 (GTP cyclohydrolase 1)
- MFAP5 (microfibril associated protein 5)
- SQLE (squalene epoxidase)
- AQP3 (aquaporin 3 (Gill blood group))
- ACTA2 (actin alpha 2, smooth muscle)
- STEAP3 (STEAP3 metalloreductase)
- TBC1D31 (TBC1 domain family member 31)
- ITM2C (integral membrane protein 2C)
- UCHL1 (ubiquitin C-terminal hydrolase L1)
- CD44 (CD44 molecule (IN blood group))
- STK26 (serine/threonine kinase 26)
- GREM1 (gremlin 1, DAN family BMP antagonist)
- S100P (S100 calcium binding protein P)
- BEX1 (brain expressed X-linked 1)
- GPM6A (glycoprotein M6A)
- TMEM45A (transmembrane protein 45A)
- SCD (stearoyl-CoA desaturase)
- PSPH (phosphoserine phosphatase)
- CCN1 (cellular communication network factor 1)
- NFIB (nuclear factor I B)
- SLC1A4 (solute carrier family 1 member 4)
- DKK3 (dickkopf Wnt signaling pathway inhibitor 3)
- NFATC3 (nuclear factor of activated T cells 3)
- HMGCR (3-hydroxy-3-methylglutaryl-CoA reductase)
- CXCL1 (C-X-C motif chemokine ligand 1)
- PCSK6 (proprotein convertase subtilisin/kexin type 6)

Down-regulated or lower (39):
- MTERF3 (mitochondrial transcription termination factor 3)
- TCFL5 (transcription factor like 5)
- KDM5D (lysine demethylase 5D)
- ZFP36L2 (ZFP36 like 2 zinc finger CCCH-type)
- PRKCD (protein kinase C delta)
- DNAJB1 (DnaJ heat shock protein family (Hsp40) member B1)
- IGFBP6 (insulin like growth factor binding protein 6)
- DDX3Y (DEAD-box helicase 3 Y-linked)
- HSPH1 (heat shock protein family H (Hsp110) member 1)
- EPHA3 (EPH receptor A3)
- CD200 (CD200 molecule)
- SNRPE (small nuclear ribonucleoprotein polypeptide E)
- TLE1 (TLE family member 1, transcriptional corepressor)
- HMG20B (high mobility group 20B)
- TM4SF1 (transmembrane 4 L six family member 1)
- CAMK2N1 (calcium/calmodulin dependent protein kinase II inhibitor 1)
- ACP3 (acid phosphatase 3)
- EIF1AY (eukaryotic translation initiation factor 1A Y-linked)
- LCN2 (lipocalin 2)
- SERPINE1 (serpin family E member 1)
- CSGALNACT1 (chondroitin sulfate N-acetylgalactosaminyltransferase 1)
- TUSC3 (tumor suppressor candidate 3)
- YWHAE (tyrosine 3-monooxygenase/tryptophan 5-monooxygenase activation protein epsilon)
- JADE2 (jade family PHD finger 2)
- ERG (ETS transcription factor ERG)
- COG2 (component of oligomeric golgi complex 2)
- GRB7 (growth factor receptor bound protein 7)
- RPS4Y1 (ribosomal protein S4 Y-linked 1)
- COL5A1 (collagen type V alpha 1 chain)
- PKD2 (polycystin 2, transient receptor potential cation channel)
- LYZ (lysozyme)
- FOXO1 (forkhead box O1)
- PGK1 (phosphoglycerate kinase 1)
- HOXA5 (homeobox A5)
- MME (membrane metalloendopeptidase)
- RBPMS (RNA binding protein, mRNA processing factor)
- H2AX (H2A.X variant histone)
- DHRS3 (dehydrogenase/reductase 3)
- PXDN (peroxidasin)

Gene list: LJP006 SKBR3 3H-nintedanib-10
